Organism: Mus musculus
Source: Enrichr library Gene Perturbations from GEO
Set type: genes differentially expressed after knockdown, knockout, mutation or overexpression of the named gene
Resource: http://www.ncbi.nlm.nih.gov/geo/

Up-regulated or higher (390):
Pygb Atp6v0b Atp5mj Pkp4 Morf4l1 Sncb Gaa H1f10 Gabarap Dock9 Jph3 B4galt6 Tuba1b Ywhaq Pacsin1 Cox6c Tprg1l Cpe Bbln Klc2 Cplx1 Klf9 Matr3 Marchf6 Azin1
Nav2 Prmt1 Polr2a Zfr Eef2 Psd Cadps Ube2l3 Mat2a Dnajc5 Atp6v1d Eno2 Sparc Dio2 Hnrnph1 Cd99 Brk1 Fgfr1 Ptprn Srp9 Gabrg2 Gnb1 Dip2b Plppr2 Usp22
Hspa4l Ptk2b BC037034 Arhgdia Id2 Eif4a2 Clns1a Gabbr1 Ppp3ca Arhgap39 Atxn10 Tef Tpt1 Ttc3 Trim11 Mypop Pfkm Pdha1 Erdr1x Atp1a2 Anxa11 Prkcb Ythdc1 Atp13a2 Mlf2
Necap1 Smim48 Supt6 Plp1 Tsc22d4 Cfl1 Ddx5 Extl3 Slc27a1 Capzb Ly6c1 Mtpn Zmat3 Nisch Akr1a1 Trio Coro2b Git1 Eeig1 Csnk1a1 9530068E07Rik Mef2d Snx3 Tspyl1 Nrgn
Aup1 Olfm1 Rbbp7 Sumo3 Apbb1 Cct7 Slc6a1 Csrp1 Kcnab2 2900097C17RIK Gria2 Chrm1 Htra1 Gng10 Samd4b Slc7a5 Wdr83os LOC674800 Tmsb4x Gpr162 Ckb Hap1 Rps6 Wdr1 Sptbn1
Rangap1 Nell2 Plk3 Atp2a2 Dctn1 Mt1 Rpl37a Arl6ip5 Atp6v0d1 Sar1a Gad1 Cx3cl1 Hnrnpa2b1 Grb2 Ptprs Syt1 Prkcg Ppp2r1a Slc12a2 Wbp2 Ccndbp1 Rab24 Ca2 Hnrnpl Hnrnpm
Arpc2 Kif1a Mobp GM20341 Actr2 Abhd16a Wsb2 Pgk1 Gltp Map1lc3a Zbtb16 Sipa1l2 Cacnb2 Fkbp8 Calb1 Stx7 Ywhah Snca Gabrb1 H3f3b BC094435 Lypla2 Pcbp1 Tsc22d1 Hbb-b1
Bin1 Atp6v1g1 Ndrg4 Retreg2 Zfp94 Arf5 Psmd6 2310061I04Rik Rhob Qdpr Srp68 Ywhag Nptn Pcbp2 Mdh2 Gdf1 Map1s Leng8 Ubqln2 Prkce Bzw1 Actg1 Zfp385a Tspan7 Cic
Aplp2 Fth1 Calm3 Cadm1 Ube2n Gpc1 Dnm1 Ndufs2 Rtn1 Ppp3cb Itm2b Cltc Mt3 Armc1 Rufy3 Gm9222 Psme3 Ppp3r1 Nomo1 Gm11847 Nudt16l1 Ypel3 Camk2b Thrsp Tpi1
Kcnq2 Aldoa Prepl Ptma Ttc7b Nsg2 Ap2a1 Srsf2 Hsp90b1 Slc35b1 Pnpla2 Snap47 Guk1 Rps24 Eid1 Clptm1 Gsk3a Prkaca Atp6v1h Jtb Gpm6b Pfkl Pnkd Snap91 Ncdn
Ctnnd2 Sptbn2 Herc1 Serinc3 Pcsk1n Stxbp1 Uba1 Tubb3 Rgs14 Ndrg1 Ly6a Schip1 Arf1 Rnf10 Ptov1 Tle5 Zfand5 Tmem9b Neurod2 Ski Nptx1 Slc1a4 Sf3a2 Nnat Bdnf
Sdhc Hivep2 Aatk Ube2m Scd2 Rogdi H1f0 Abr Mrfap1 Sdc4 Atxn7l3 Hspa5 Grina Snhg11 Icam5 Tspan9 Elovl5 Hspa8 Arf3 C1qa Gabarapl1 Oxct1 Irf2bp1 Grin1 Inpp5j
Eif3c Vamp2 Rab10 Syn2 Cnih2 Gpr27 Ghitm Sult4a1 Actl6b Gria1 Tubb4a Actr3 Reep5 Atp6v0a1 Arl2bp Cck Atp6v1a Spock2 Spock1 Fscn1 Rxrb Arglu1 Serpina3n Ndufc1 Arpc4
Lrrc58 Sgk1 Rrp1 Slc22a17 Ubl3 Ubqln1 Rab18 Tcf4 Mapk8ip3 Ilrun Pigs MARC2 Zmiz2 Mff Adgrl1 Prdx6b Ap2m1 Parg Septin9 Fbxw11 Chpf Epn1 Pgam1 Pisd Atp6v1c1
Bscl2 Fkbp5 Ubr4 Calm2 Rnf112 Prnp Ahi1 Cnot3 Pdap1 Copa Slc2a1 Sirpa Ppp1cb Thy1 Efna3 Clcn4 Psmb6 Rab11b Sgta Uqcrc1 Ap1s1 GM19558 Skp1 Tmem259 Lrp1
Fkbp1a Mbp Septin5 Senp3 Txnl4a Gfap Hsph1 Calm1 Dctn3 Mt2 Mtss2 Hpca Prdx6 Scn1b Pfn2

Down-regulated or lower (210):
A4galt, Acaa2, Aco2, Actb, Ap4s1, Apoe, App, Arl6ip1, Arln, Astn1, Atf4, Atp1a1, Atp1b3, Atp5f1e, Atp5if1, Atp5pf, Atp5po, Basp1, BC004004, Bud31, Cd81, Chchd10, Chd4, Chgb, Cisd1,
Clk1, Clu, Coa3, Cox5b, Cox6a1, Cox7a2, Cox7a2l, Cox7c, Cst3, Ctdsp2, Cyc1, Dbndd2, Dbnl, Dennd5a, Dnajc8, Dscaml1, Dynll1, Dynlt1a, Eef1a1, Eef1a2, Egr1, Eif3g, Eif3k, Eif4a3, Elavl3,
Elob, Eno1b, Ewsr1, Fam120a, Fdft1, Fkbp1b, Fmc1, Gdi1, Gm10221, Gm6570, Gnas, Gng3, Gorasp2, Gps1, Grcc10, Gstm5, Gstp1, Gtf2b, H2ac6, H2bc4, H3c14, Hcfc1r1, Higd2a, Hk1, Hopx,
Hsbp1, Hsp90aa1, Hsp90ab1, Idi1, Itm2c, Jund, Kcna1, Kdelr1, Lancl1, Lmo4, Ly6e, Macf1, Mapk10, Mapt, Mast3, Matk, Med12, Psap, Myl12b, Nacc2, Napa, Nckap1, Ndufa5, Ndufa7, Ndufa9,
Ndufab1, Ndufb2, Ndufb3, Ndufb5, Ndufb6, Ndufb7, Ndufb8, Ndufv1, Ndufv3, Nop10, Nr4a1, Nrep, Nsf, Nudt3, Ociad1, Pdhb, Pik3r2, Plekhb2, Plk2, Polr2g, Ppdpf, Ppia, Ppp2r2b, Prdx1, Psma2,
Psmb3, Psmc6, Psmd4, Ptgds, Pura, Rac1, Ran, Resp18, Rnf141, Rpl10, Rpl13, Rpl18, Rpl19, Rpl21, Rpl23a, Rpl27a, Rpl28, Rpl3, Rpl34, Rpl36, Rpl37, Rpl41, Rpl5, Rpl6, Rpl8,
Rplp0, Rplp1, Rps11, Rps15a, Rps16-ps2, Rps17, Rps18-ps6, Rps2, Rps23, Rps26, Rps27a, Rps27rt, Rps28, Rps3, Rps3a1, Rps5, Rps7, Rtn3, Rtn4, Rundc3a, Selenoh, Selenot, Serpini1, Sirt2, Slc25a4,
Slc4a3, Smdt1, Snap25, Snrpb, Snrpd2, Snu13, Sparcl1, Spats2, Sqstm1, Surf2, Tab2, Tex264, Timm13, Trappc2l, Ttr, Tuba1a, Tuba1c, Tubb2a, Ubb, Ubc, Ube2v1, Uchl1, Uqcc2, Uqcr10, Uqcr11,
Uqcrb, Uqcrh, Uqcrq, Vps28, Vps37c, Wdr6, Ybx1, Yipf4, Ywhab, Zwint

Gene list: S1pr3 KO mouse GSE7191 sample 2554
Study: GSE7191
